CRCGN017_MCF10A.WT.HP_24H:B19
Homo sapiens, Harmonizome dataset Carcinogenome Chemical Perturbation Carcinogenicity Signatures

1-nitropyrene 99.1 um perturbation at 24 h in MCF10A.WT.HP (Carcinogenome)

Set type: small molecule perturbation
Association: gene-small molecule perturbation associations by differential expression of gene following small molecule perturbation
Measurement: gene expression by L1000 assay

Increased expression (15):
- GET1 (guided entry of tail-anchored proteins factor 1)
- MAPKAPK5 (MAPK activated protein kinase 5)
- KIF5C (kinesin family member 5C)
- MNAT1 (MNAT1 component of CDK activating kinase)
- SESN1 (sestrin 1)
- TIMM17B (translocase of inner mitochondrial membrane 17B)
- NES (nestin)
- CDPF1 (cysteine rich DPF motif domain containing 1)
- FAM193A (family with sequence similarity 193 member A)
- SNX7 (sorting nexin 7)
- ZMIZ1 (zinc finger MIZ-type containing 1)
- PELI1 (pellino E3 ubiquitin protein ligase 1)
- RTN1 (reticulon 1)
- ISOC1 (isochorismatase domain containing 1)
- AHNAK2 (AHNAK nucleoprotein 2)

Decreased expression (29):
ETFB, TSPAN4, PCNA, MT2A, STXBP2, MBOAT7, G3BP1, MAPKAPK3, COPS7A, TSEN34, MT1X, ACAA1, DDRGK1, HS2ST1, TIPARP, PANK2, SLC27A5, BASP1, SNRPB, PRDX1, UBE2C, FKBP1C, SNRPB2, HIF1A, LPCAT3,
PRCP, RPS5, RALY, SLC2A14
